Organism: Homo sapiens
Source: Harmonizome dataset CMAP Signatures of Differentially Expressed Genes for Small Molecules
Set type: small molecule perturbation
Association: gene-small molecule associations by differential expression of gene following small molecule perturbation
Measurement: gene expression by microarray

Increased expression (99):
CORO7, SMYD2, PAFAH2, FCER2, PBX2, AKAP1, SIPA1, L3MBTL1, EPS8L1, BCL11A, SLC7A1, DDX31, METTL8, GMPPB, SMARCA4, NMT1, THBS4, ZNF783, IPO4, UBE2G2, TEP1, SPTAN1, POM121L2, SLC29A2, ABCA1,
DNAJB12, AEN, CDCP1, ZMYND8, MYRF, SUGP1, NF2, UBOX5, SMARCC2, KIAA0485, SCAI, IGL, IL24, NTSR1, SLC19A1, HPS1, SLC67A1-AS, BAHCC1, MTUS1, B3GAT3, SIRAL2, TSR1, ZNF692, IRF8, EML3,
PGAP6, GDF11, EIF2S2, HGF, RBKS, NR1D2, CNPPD1, COX4I1, SNRK, GEMIN4, GAMT, ERN2, EGR1, GCAT, TBL2, FAM3A, NR2F2, RASGRP2, DDAH2, NPRL3, DVL1, RAB11FIP5, SLC39A4, SRSF7, SLC37A4,
SAPCD1, DENND1A, TMEM177, FJX1, MACF1, PRR7, U2SURP, HDLBP, IFIT2, ARHGAP4, RSRC1, RPAP2, QTRT1, ENTR1, FCAR, HOMER3, TCOF1, DGLUCY, CHD3, DGCR11, KIAA0586, JMJD4, LTBP2, ARRB1

Decreased expression (98):
- ABCA11P (ATP binding cassette subfamily A member 11, pseudogene)
- ACP3 (acid phosphatase 3)
- AMIGO2 (adhesion molecule with Ig like domain 2)
- AP5S1 (adaptor related protein complex 5 subunit sigma 1)
- ATAD2 (ATPase family AAA domain containing 2)
- BBC3 (BCL2 binding component 3)
- BPNT2 (3'(2'), 5'-bisphosphate nucleotidase 2)
- BRIP1 (BRCA1 interacting DNA helicase 1)
- C21orf91 (chromosome 21 open reading frame 91)
- CBX4 (chromobox 4)
- CDK3 (cyclin dependent kinase 3)
- CNR2 (cannabinoid receptor 2)
- COQ4 (coenzyme Q4)
- CRIP1 (cysteine rich protein 1)
- DDX54 (DEAD-box helicase 54)
- DGAT1 (diacylglycerol O-acyltransferase 1)
- EDC3 (enhancer of mRNA decapping 3)
- ELP3 (elongator acetyltransferase complex subunit 3)
- EML4 (EMAP like 4)
- EXOC5 (exocyst complex component 5)
- FAM50B (family with sequence similarity 50 member B)
- FANCC (FA complementation group C)
- FASTKD5 (FASTK mitochondrial RNA regulator 5)
- FHIP2B (FHF complex subunit HOOK interacting protein 2B)
- GNA13 (G protein subunit alpha 13)
- GPR65 (G protein-coupled receptor 65)
- GRWD1 (glutamate rich WD repeat containing 1)
- H2BC12L (H2B clustered histone 12 like)
- HCFC2 (host cell factor C2)
- HYAL3 (hyaluronidase 3)
- IFT81 (intraflagellar transport 81)
- INF2 (inverted formin 2)
- KANSL1L (KAT8 regulatory NSL complex subunit 1 like)
- LIMD2 (LIM domain containing 2)
- LMAN1 (lectin, mannose binding 1)
- LRRK1 (leucine rich repeat kinase 1)
- MAP3K2 (mitogen-activated protein kinase kinase kinase 2)
- MAPKBP1 (mitogen-activated protein kinase binding protein 1)
- MBD5 (methyl-CpG binding domain protein 5)
- MGC12488
- MOGS (mannosyl-oligosaccharide glucosidase)
- MYBL1 (MYB proto-oncogene like 1)
- MYL5 (myosin light chain 5)
- NUBP2 (NUBP iron-sulfur cluster assembly factor 2, cytosolic)
- NUS1P3 (NUS1 pseudogene 3)
- PANK4 (pantothenate kinase 4 (inactive))
- PDLIM2 (PDZ and LIM domain 2)
- PGPEP1 (pyroglutamyl-peptidase I)
- PITPNM1 (phosphatidylinositol transfer protein membrane associated 1)
- PLS1 (plastin 1)
- POLH (DNA polymerase eta)
- POTEKP (POTE ankyrin domain family member K, pseudogene)
- RAB33B (RAB33B, member RAS oncogene family)
- RIPK1 (receptor interacting serine/threonine kinase 1)
- RNF122 (ring finger protein 122)
- RNF25 (ring finger protein 25)
- SCML2 (Scm polycomb group protein like 2)
- SCYL2 (SCY1 like pseudokinase 2)
- SELENOW (selenoprotein W)
- SEMA4D (semaphorin 4D)
- SETD1B (SET domain containing 1B, histone lysine methyltransferase)
- SIDT1 (SID1 transmembrane family member 1)
- SIGIRR (single Ig and TIR domain containing)
- SPRYD7 (SPRY domain containing 7)
- SYNJ2BP (synaptojanin 2 binding protein)
- TBC1D17 (TBC1 domain family member 17)
- TBCCD1 (TBCC domain containing 1)
- TBXAS1 (thromboxane A synthase 1)
- TCTN2 (tectonic family member 2)
- TET3 (tet methylcytosine dioxygenase 3)
- THBS3 (thrombospondin 3)
- TIPARP (TCDD inducible poly(ADP-ribose) polymerase)
- TLR4 (toll like receptor 4)
- TMEM184C (transmembrane protein 184C)
- TMEM242 (transmembrane protein 242)
- TMOD3 (tropomodulin 3)
- TNFRSF12A (TNF receptor superfamily member 12A)
- TNFSF9 (TNF superfamily member 9)
- TNNT1 (troponin T1, slow skeletal type)
- TRIM25 (tripartite motif containing 25)
- TSPOAP1 (TSPO associated protein 1)
- TTC33 (tetratricopeptide repeat domain 33)
- TTC4 (tetratricopeptide repeat domain 4)
- TUBA3C (tubulin alpha 3c)
- TWSG1 (twisted gastrulation BMP signaling modulator 1)
- VANGL1 (VANGL planar cell polarity protein 1)
- XAB2 (XPA binding protein 2)
- YIPF1 (Yip1 domain family member 1)
- ZC2HC1A (zinc finger C2HC-type containing 1A)
- ZDHHC24 (zDHHC palmitoyltransferase 24)
- ZNF212 (zinc finger protein 212)
- ZNF35 (zinc finger protein 35)
- ZNF510 (zinc finger protein 510)
- ZNF552 (zinc finger protein 552)
- ZNF701 (zinc finger protein 701)
- ZNF747 (zinc finger protein 747)
- ZNF816 (zinc finger protein 816)
- ZNF862 (zinc finger protein 862)

Gene set: piperine-1327
